Fate-Mapping Approach Allows Intratumoral GSE136372 1
Homo sapiens, Enrichr library RNAseq Automatic GEO Signatures Human

Study: GSE136372
Set type: genes differentially expressed between conditions of a GEO RNA-seq study

Up-regulated or higher (250):
ABC7-42404400C24.1, ABCA10, AC009336.19, AC010970.2, AC013264.1, AC016739.2, AC087499.5, AC093724.2, AC129492.1, AC138969.4, ADAMTS13, ADAMTS15, ADAMTS7, ADGRB2, ADGRG1, AKAP19, AKAP6, AKR1C2, AKR7A3, AL513122.2, ALPG, ALPP, ANKRD19P, ANPEP, AP000275.65,
APOBEC3G, ATOH8, ATP8B3, AURKA, BFSP1, BTBD8, BTN2A3P, C1orf54, C2, C20orf204, CARMIL2, CDC25B, CDC25C, CEMP1, CENPI, CERS1, CH17-258A22.4, CH17-64J14.4, CH507-42P11.2, CHURC1-FNTB, CMTM3, COL7A1, CORO2B, CPM, CTC-429P9.4,
CTC-479C5.12, CTD-2161E19.1, CTD-3214H19.4, CX3CL1, DDI2, DERL3, DHFRP1, DND1P1, DUSP2, DUX4L50, DUX4L9, EBI3, EEF1A1P22, EFCAB10, ELFN2, EXOC3L2, FAM86B1, FAM86JP, FGD3, FSD2, FTH1P5, FXN, GAPDHP63, GAPDHP65, GATA3,
GCOM1, GDF15, GFPT2, GJC1, GLUD1P3, GLYCTK, GPC2, GPR75, GUSBP2, H2AC12, H2AC17, H2AC19, H2AC20, H2BC17, H2BC20P, H3C13, H3C2, H3P6, H4C15, HAS3, HCAR1, HES2, HLA-DRA, HMGB1P5, HNRNPA3P6,
IFI30, IL22RA1, IL7R, INHBE, ISCA1P1, ITGB1P1, KRT14, LA16C-431H6.6, LAPTM5, LDHAP7, LY75-CD302, MAMLD1, MARCHF4, MDFI, MERTK, MMP13, MSI1, MSTO2P, MSX1, MYO7B, MYRF, NCALD, NCF2, NECTIN4, NES,
NEURL2, NF2, NOS1AP, NPIPA7, NPR1, NSRP1P1, NXF2B, OAS2, OLFML2B, OXTR, PALM2AKAP2, PAPLN, PARVB, PAX5, PCDHB5, PCDHGA3, PCDHGA4, PCDHGB2, PDGFRB, PEDS1-UBE2V1, PHKG1, PIF1, PKDCC, PKNOX2, PLA2G4B,
PLCG2, PLK1, PLPP7, PLXNA1, PLXND1, PRELID1P1, PRR16, PSMC1P1, RAB37, RAB43, RAB9B, RADX, RGL4, RGPD8, RP11-111H13.1, RP11-1212A22.1, RP11-235E17.2, RP11-343B5.1, RP11-347C12.3, RP11-388K12.3, RP11-396M11.1, RP11-424C20.2, RP11-452D2.2, RP11-460E7.8, RP11-468E2.1,
RP11-544M22.13, RP11-574F21.3, RP11-727A23.1, RP11-822E23.6, RP11-958N24.1, RP13-582O9.6, RP3-486I3.4, RP5-1022E24.6, RP5-837J1.1, RPL17-C18orf32, RPL6P27, RPL7P9, RPS23P7, RPS2P5, RTEL1-TNFRSF6B, RUNDC3A, SAA1, SACK1D, SEPTIN5, SFTPB, SGPP2, SH2D5, SHISA3, SHROOM2, SLC34A2,
SLC4A11, SLC7A7, SLFNL1, SMG1P2, SNED1, SNX32, SPACA6, SPARC, SPATA33, SPMIP8, SPRN, SRPK3, SSC5D, SULT1A3, TBX3, TEKTIP1, TEPSIN, TERT, THAP12P8, TIPE1, TMED7-TICAM2, TNFRSF1B, TNFRSF6B, TNS4, TOMM40L,
TYW1B, UAP1L1, UBBP4, UPK3BL1, URAHP, USP2, VAX2, VIPR1, WASH4P, XXBAC-BCX105D18.9, XXBAC-BPG246D15.9, XXBAC-BPG32J3.22, ZKSCAN2, ZNF230, ZNF256, ZNF287, ZNF441, ZNF530, ZNF57, ZNF625-ZNF20, ZNF658B, ZNF66, ZNF684, ZNF785, ZNF852

Down-regulated or lower (250):
AC008914.1, AC068533.7, ADAM32, ADM, AGAP10P, AKR1B15, AL031664.1, ALDOC, ANG, ANKRD13C-DT, ANKRD45, ARL2-SNX15, ARMC1, ARSK, ARTN, BBIP1, BBOF1, BCL2A1, BEND3, BMP6, BMS1P22, BNIP3, C2CD4A, CA14, CA9,
CCDC122, CCDC138, CCDC191, CEP20, CFAP96, CH507-9B2.9, CHMP1B2P, CHRD, CISH, CLTRN, COL8A1, COXFA4L2, CP, CPEB4, CRIP2, CTC-559E9.6, CTD-2192J16.17, CTD-2245F17.3, CTD-2369P2.12, CTD-3092A11.1, CTNNA3, CXCL8, CXCR4, CYSLTR1, DBNDD2,
DDIT4L, DENND6A, DEPP1, DGKI, DIRAS1, DYNC2I1, DZANK1, EFEMP2, EGLN3, ELMOD2, ENO2, ERO1A, F8, FAM13A, FAM13C, FAM151B, FAM162A, FAM182B, FAM227B, FAM47E, FCRL5, FER1L4, FGGY, FKBP9P1, GALNT13,
GALNT3, GDF1, GP1BB, GPR183, GRAMD1C, GTF2H2, GTPBP10, GUCY1B1, H2AC18, HAS2, HEATR5A, HOXB4, HS3ST3B1, HTN1, IGFBP1, IGFBP3, IL1A, IL1B, ING3, IQANK1, ITGA5, ITK, KBTBD6, KIAA0825, KLF5,
KLF8, KLHDC1, KLHL32, KLRC3, KRT8P3, LNX2, LOC440461, LOX, LRAT, LRP2, LRRC36, LRRC8B, LRRIQ3, LSP1, MICAL2, MPP7, MSANTD3-TMEFF1, MTMR8, MXI1, MYLK4, MZT1, NANOS1, NAT1, NBR2, NCR3LG1,
NDRG1, NFKBID, NFKBIZ, NIPAL2, NMNAT3, NUTM2B, NXPH4, OR2A20P, PABIR3, PAX6, PCDHB7, PDCD6IPP2, PDE7B, PDGFB, PDGFC, PFKFB3, PFKFB4, PFN1P2, PGK1, PIGZ, PKP2, PM20D2, POLK, PPFIA4, PPP1R3B,
PRKAA2, PRR36, PRSS16, PTGES3L-AARSD1, PTGS2, RAB33B, RAB3IP, RELCH, REM2, RFX2, RGCC, RGPD6, RIMKLA, RNASE4, RNF128, RORA, RORC, RP11-106M3.2, RP11-1264N5.1, RP11-140L24.4, RP11-175P13.3, RP11-234B24.6, RP11-425L10.1, RP11-474G23.1, RP11-47I22.4,
RP11-49K24.6, RP11-500M8.7, RP11-542C16.2, RP11-577H5.5, RP11-762I7.5, RP11-793H13.10, RP13-128O4.3, RP3-423B22.5, RP5-1021I20.4, RPS6KA6, SCML1, SCNN1G, SERPING1, SGK3, SH2D1B, SHC4, SLAMF7, SLC36A4, SLIT2, SLX1B, SMAD9, SMG7, SOCS4, SOWAHC, SPINK5,
STAG3L1, STPG4, TBX19, TCP11L2, TES, TFPI, THAP2, TICAM2, TMSB4XP6, TNN, TNNT1, TP53INP1, TPD52, TPPP, TPPP3, TREM1, TRIM52, TRMT11, TTC9, TULP2, USP6, UTP14C, VGLL3, VLDLR, VSIG10L,
VSIR, WFDC10B, XXBAC-BPG116M5.17, Z97634.3, ZCCHC10, ZCWPW1, ZMYM1, ZNF20, ZNF223, ZNF415, ZNF474, ZNF521, ZNF528, ZNF614, ZNF616, ZNF624, ZNF736, ZNF766, ZNF774, ZNF776, ZNF805, ZNF829, ZNG1F, ZSCAN30, ZXDA
